CLDN11
Homo sapiens, Harmonizome dataset CM4AI KOLF21J CRISPRi Gene Perturbation Atlas

claudin 11. This gene encodes a member of the claudin family. Claudins are integral membrane proteins and components of tight junction strands. Tight junction strands serve as a physical barrier to prevent solutes and water from passing freely through the paracellular space between epithelial or endothelial cell sheets, and also play critical roles in maintaining cell polarity and signal transductions. The protein encoded by this gene is a major component of central nervous system (CNS) myelin and plays an important role in regulating proliferation and migration of oligodendrocytes. Mouse studies showed that the gene deficiency results in deafness and loss of the Sertoli cell epithelial phenotype in the testis. This protein is a tight junction protein at the human blood-testis barrier (BTB), and the BTB disruption is related to a dysfunction of this gene. Alternatively spliced transcript variants encoding different isoforms have been identified.[provided by RefSeq, Aug 2010] (NCBI Entrez Gene Database, 5010)

Set type: gene perturbation
Association: gene-gene perturbation associations by differential expression of gene A following perturbation of gene B
Measurement: gene expression by RNA-seq

Increased expression (273):
C1orf167, PRSS33, ABCA2, IFITM10, TP73, STYK1, BMP3, ERVFRD-1, PABPC5, C2CD4C, KCND3, TDRD10, OLFML1, EPOP, IFI27, RASD1, GSG1, DAPL1, ATP5MGL, NAT2, SPAG4, LOC124902436, GJA9, DDIT3, CD247,
LIAT1, SYCP1, AIP, SMIM17, B3GNT4, CX3CR1, HBQ1, NHLRC1, BTBD16, MEIKIN, GPR26, HAL, RFPL2, CBY3, TRPV3, TTLL8, SYNDIG1L, ASGR2, ABCG4, TAS1R2, NUDT18, TECTA, ARHGEF25, RBM45, CNTN2,
NMUR1, LOC105378220, NR4A3, THSD1, ATP1A4, SGCZ, MTMR11, CNTFR, SGCA, OXT, MUC20, LRRC61, GAD1, CPED1, SLC5A1, NPAP1, PVRIG, GDA, PTPRQ, SACK1C, SCN2B, ALOX12, CCDC17, RNASE4, SPOCK2,
OR2A25, DNAI1, NTRK2, SRL, GJA4, CD274, INHBB, IL11RA, NAPSA, BSND, STAR, FAM43B, MRPL53, LDHAL6A, GJB1, C10orf67, KCNJ4, BMP8A, TMEM233, XCL1, SPOCD1, IQCC, ICOSLG, MUC1, FAM78A,
PRSS41, MBLAC1, TMEM151A, C11orf52, KCNG2, DEGS2, SLC4A9, CIITA, SHOX2, GK3, CREG2, FAM209B, PCDHGA1, PCDHGA3, PLEKHN1, THBD, SPMAP2L, ZNF843, WFDC1, PRM1, LCT, EXTL1, C2orf72, RAG2, MAMDC4,
PIH1D2, SLCO2A1, OTOA, DEFB108B, DNAAF8, CTXN2, CD200R1, RGS8, CSF1R, NPIPB2, MAGEL2, FAIM2, PCDHAC1, TMEM238L, C22orf31, FAM237A, PLCD4, GNMT, AMN, ANKRD53, TPPP2, GBA1, TP63, LYZ, PRTN3,
JAML, IDI2, CALML6, WNT9B, TMEM215, AHSG, CSAG3, TAS2R46, TAS2R42, ANXA1, PRDM7, TGM5, TGM4, SHISA3, ICAM4, OTX1, SOST, CNTN6, CNTN5, WFDC11, PSD4, CD34, RHBG, CD38, MS4A5,
TBC1D9, ARGFX, AGR3, C10orf71, VMAC, ASB2, TMPRSS5, CPO, SPI1, SIM1, BNC1, KCNK3, DNAJC28, ADGRG7, TSKS, SLC51B, EPN3, GCSAM, HHIPL1, DAND5, C5AR2, ARMC7, ZNF385C, CCM2L, EMILIN2,
MYLK3, DPPA2, NANOS1, ZCWPW2, MAP3K8, AKAP10, SFXN1, PUM2, B4GALT3, JAK3, CCNC, CUL4B, TNFRSF11B, KLK5, AXIN2, DNAJB14, GMFB, VSTM2B, MAST2, ESF1, NUDT1, THAP6, ZNF483, SMARCD3, RFLNB,
HNRNPA0, REC114, SNCB, CHMP2B, YPEL4, PATL2, PPARG, PDK2, ZXDB, FCRL5, PRR14, CFAP54, KCNJ8, SETD6, USF1, STAT4, CNKSR1, LDB1, PPP1R13L, C13orf42, FASTKD2, NIPAL1, TSPYL2, FARSA, TBCD,
GRM7, ARHGEF1, ALAS1, RARA, MYSM1, DNAJB1, NLE1, CERS1, LIN28B, HEATR5B, IMPA1, ANKRD28, FBXO34, CPEB4, JRKL, RASSF8, COMTD1, MRM2, YIF1A, RPF2, CMTM8, ETHE1, TRMT1L

Decreased expression (128):
ZSWIM1, IRF6, RHOB, P4HA3, FZD8, ZNF181, CSRP1, ZNF772, ZNF213, KCTD21, PLEKHD1, C6orf118, SAMD14, NPIPB6, PCDHB14, CACNA1G, FAM162B, CD79B, RGPD5, SCTR, ECHDC2, SGMS2, SLC25A28, IQSEC3, ABCA12,
OR52A1, LYSMD1, BTK, IL16, SMIM47, CNGB3, H3C1, HCRTR1, RASA4, INSYN2B, CDC42EP5, ACVR1C, NPM2, MAP2K5-DT, SCD5, SLC26A7, DNAJC5G, PROX1, HSD17B8, BEGAIN, CHD5, CDK20, CYB5R1, SFRP4, COL16A1,
LRRC3, PTH2R, BICDL2, YPEL2, EML6, CRK, CAB39, COPS7B, VWA2, ZC2HC1A, ZSCAN23, FN3K, METTL18, WDR77, TMEM234, SYBU, PLXNA4, ALOX5, GTF2IRD2, ATP6V1H, KLRB1, PPP6R2, PHF23, PAK1, CD46,
AGAP3, ENO3, RDM1, PAOX, STOX1, C17orf100, TTLL6, APCDD1L, FNDC4, ARC, PSAT1, SHMT1, LMO7, SUPT5H, USP25, KDM4D, EFCAB7, JPT2, BFSP1, SDK2, ENTPD6, MAN1A1, ATXN3, UACA, TSACC,
GSDMD, PISD, KANSL3, ACAT1, UBE2G1, PDCL, CARMIL1, RIT2, SETD3, AP3M1, CCDC69, TRIP12, TCTN1, ZC3H10, DOCK10, RNF121, NSMCE4A, GZF1, UBE2R2, CEP128, LUC7L3, TMCC1, TRO, TM2D3, XPR1,
RPA1, ST7L, BTN2A1
